Organism: Mus musculus (genes given as human orthologs)
Source: ChEA3 benchmark signatures
Content: genes that go down after a single transcription factor is knocked out, knocked down or overexpressed (GEO study)

Genes (255):
AAMP, ABHD14A, ACAA2, ACO2, ACTC1, ACTN2, ACTR3B, ADH5, ADPRHL1, AIFM1, AKIP1, ALPK2, ANKRD1, ANP32A, AP2S1, APOO, ARPC1A, ATP5F1D, ATP5F1E, ATP5MC1, ATP5MC3, ATP5PF, ATP6V0E1, AURKAIP1, BAG1,
BANF1, BCAM, BEX3, BEX4, BSG, BUD31, C1QBP, CALM2, CARNS1, CASQ2, CAV3, CCN2, CCNA2, CCNB2, CCT6A, CD81, CDC20, CDC42BPB, CDCA8, CDKN1C, CFL1, CHCHD2, CHCHD4, CHTF8, CITED1,
CKMT2, CKS1B, CKS2, CNTD1, COPS6, COX5B, COX6B1, COX8A, COX8BP, CRTAP, CSE1L, CSNK2B, CSRP3, CUTA, CYBA, CYC1, DCTN2, DCTPP1, DMAC1, DPYSL3, DRG2, DYNLL1, ECH1, ECI1, EEF1A2,
EIF3C, EIF3F, ELP5, ENO3, EPHX2, ERH, ETFA, ETFB, FABP3, FASTK, FAT1, FEZ2, FIG4, FITM1, FXYD1, GCDH, GLRX5, GPX1, GPX3, GPX4, GPX7, GRPEL1, GSTA4, GSTP1, H2AZ2,
HADH, HCFC1R1, HIGD2A, HINT2, HPRT1, HSP90AB1, HSPB1, HSPB2, HSPD1, IFT20, IFT43, IRX3, JAGN1, LAMP1, LCLAT1, LDHB, LMCD1, LMOD2, LMOD3, LONP1, LXN, MAP1LC3A, MB, MCM7, MCRIP2,
MCRS1, MED21, MIF, MKI67, MLIP, MOV10L1, MRPL23, MRPL43, MRPS12, MRPS18A, MRPS21, MRPS26, MYBPC3, MYH7, MYL4, MYL9, MYOM1, NDUFB3, NDUFB7, NDUFB9, NDUFS1, NDUFS3, NDUFS6, NDUFS7, NDUFV1,
NDUFV2, NDUFV3, NEDD8, NPPB, NR2F6, NTN1, OAZ1, OLFML2B, PDCL3, PDHB, PEBP1, PGAM2, PGLS, PHAX, PHB1, PLN, POLR2B, POLR2C, POMP, PPIB, PRPSAP1, PSMA4, PSMB3, PSMB5, PSMB6,
PSMC3, PSMD4, PSMD8, PSME1, RABGGTB, RACK1, RANBP1, RASL11B, ROMO1, RPL11, RPL12, RPL18, RPL18A, RPL23, RPL27A, RPL28, RPL35A, RPL36AL, RPL41, RPL7A, RPLP0, RPLP1, RPLP2, RPS15, RPS15A,
RPS17, RPS23, RPS26, RPS3, RPSA, RRAD, SAP30, SAR1B, SDHB, SDHC, SDHD, SELENOK, SERF2, SIPA1L2, SIRT3, SLC25A11, SMYD2, SNHG6, SNRPB, SNRPG, SPTAN1, STBD1, STMN1, STUB1, SUB1,
SUCLG1, SUMO2, SYNPO2L, TACC2, TCAP, TCP1, TIMM10, TIMM13, TIMM23, TMEM71, TNFRSF12A, TNNI1, TNNI3, TNNT1, TRIM28, TSLIG3B, TUFM, TXN2, UBE2C, UBE2M, UBE2S, UFC1, UQCRC2, UQCRQ, VCP,
VDAC2, VPS28, WDR82, YBX1, YEATS4

Experiment: ESRRG DEFICIENCY MOUSE GSE8199 CREEDSID GENE 664 DOWN
